Organism: Homo sapiens
Source: Harmonizome dataset NIBR DRUG-seq U2OS MoA Box Gene Expression Profiles
Set type: drug perturbation
Association: gene-drug perturbation associations by differential expression of gene following drug perturbation
Measurement: gene expression by RNA-seq

Increased expression (11):
NPC2 TRAP1 RPS3 MYL6 SERTAD1 THOC6 CD151 IGFBP1 PHPT1 CORO1C RBM8A

Decreased expression (6):
KIFC2, TPGS1, GNG5, KLF6, MORF4L2, ARPP19

Set: BC-57-KZ72_0.1uM
Dose=0.1uM, AMP-Activated Protein Kinase (AMPK) Activators targeting PRKAA1, PRKAA2, PRKAB1 (Novartis, 11360391)
Link: https://pubchem.ncbi.nlm.nih.gov/compound/11360391
